Organism: Mus musculus
Source: Enrichr library HDSigDB Mouse 2021
Set type: gene signatures collected for Huntington's disease research
Resource: https://www.hdinhd.org/

Genes (269):
Abhd2, Acvr1c, Adam33, Adcyap1, Aff3, Akap13, Aldh1a3, Aldoc, Ankrd63, Ap1s1, Apln, Aqr, Arhgap10, Arhgap4, Arpp19, Arpp21, Arrb1, Atad2, Atf6, Atraid, Baalc, Bach2, Bdnf, C1ql3, C2cd5,
Cabp7, Cacna2d3, Calm1, Camk2n1, Cap2, Cd4, Cdkn1a, Cep41, Chst11, Cnr1, Col20a1, Cpne5, Crh, Csmd2, Dab1, Dclk1, Ddah1, Ddit4l, Dgat2l6, Dgkb, Dgki, Diras2, Dlec1, Dlgap2, Dmkn,
Dnah1, Dnai4, Dnhd1, Drd2, Elmo2, Erfe, Erlin1, Ext1, Fam107a, Fam171a1, Fancd2, Farp1, Fat3, Fbxw7, Fem1c, Flrt2, Fndc3b, Fndc9, Fstl4, Gcnt4, Gfpt2, Gfra2, Glrx2, Glt8d2, Glul,
Gmeb2, Gnal, Gpd1, Gpr153, Gpr26, Gpr83, Gprin3, Grm3, Gsg1l, Gstm2, Hecw2, Herc6, Hey1, Hjv, Hsp90b1, Hspa1l, Htr1b, Htr2a, Htr4, Htra1, Htt, Hunk, Ice1, Igsf9b, Il33,
Inf2, Inhba, Inpp4a, Itga9, Itpr1, Jcad, Josd1, Kcnab1, Kcnip3, Kcnj10, Kcnk13, Kcns2, Kif17, Klhl2, Klk6, Lamp5, Large1, Ldha, Lemd1, Lgi4, Lingo3, Lrrc32, Lrrc74b, Lrrk2, Mageh1,
Malat1, Map6d1, Mapk4, Mas1, Mchr1, Mdga1, Megf11, Mettl16, Mkx, Myh7, Mylk3, Myo5c, Nasp, Nbl1, Ndrg2, Nebl, Nell1, Nlk, Nol4, Npas2, Npas4, Nptx2, Nptxr, Nrcam, Nrn1,
Nrxn3, Ntrk2, Ntrk3, Nwd2, Olfm1, Oprd1, Otof, Pde7b, Pdyn, Pdzd2, Peg10, Penk, Pex5l, Pfkp, Pim1, Pitpnc1, Plk5, Plxna2, Pmepa1, Ppm1h, Ppp1r16b, Ppp1r1b, Ppp4r4, Prkca, Pter,
Ptgfrn, Ptgs2, Ptpn21, Ptpn5, Ptprt, R3hdm1, Rab3ip, Rasd1, Rasd2, Rasgef1b, Rasl11b, Rbpj, Rexo5, Rfc5, Rflnb, Rgl1, Rgs2, Rgs20, Rgs4, Rgs8, Rgs9, Rheb, Rimbp2, Rnf144a, Rph3a,
Rras2, Ryr1, Sbno1, Scg2, Scn4b, Scube1, Sdhaf3, Sec14l1, Sema4a, Sema5b, Sertm1, Sh3bgrl2, Sh3rf2, Siae, Sipa1l1, Slc16a6, Slc1a2, Slc23a3, Slc35d3, Slc38a5, Slc39a10, Slc4a11, Slc4a4, Slc7a4, Slc9a5,
Smarcc1, Sorcs3, Sorl1, St8sia3, Stard8, Strip2, Sun1, Susd5, Sv2c, Sycp2, Syne1, Syt7, Tafa1, Tbc1d8, Tbce, Tchh, Tenm4, Tesc, Tex2, Tmc4, Tmem40, Tmem91, Tnnc1, Tnpo1, Tpt1,
Trank1, Trim2, Trpc6, Tsnax, Tspan2, Tspyl5, Ttc4, Tubb2b, Tyro3, Ubxn2b, Uggt1, Unc13b, Usp2, Usp43, Vgll4, Vhl, Vip, Vti1b, Xylt1

Gene set: Genes Down-Regulated In The Cortex Of zQ175 KI Mice Vs WT GSE123657
Study: GSE123657
